Set: Chromium(III) nicotinate 56843898 mouse GSE4420 sample 2590
Species: Mus musculus
Database: Enrichr library Drug Perturbations from GEO
Study: GSE4420
Set type: genes differentially expressed after treatment with a drug or compound
Resource: http://www.ncbi.nlm.nih.gov/geo/

Up-regulated or higher (277):
Pam, Rps16-ps2, Ifitm2, Ptp4a2, Tnnc2, Sash1, Igfbp6, H2-K1, Rps29, Tpm2, Prss23, Lcp1, Morf4l1-ps1, Yipf5, Steap4, Myh9, Actn3, Cox5a, Gm19579, Aqp1, Ran, H2bc4, Gda, Gm5805, H2-Aa,
Cd68, Trdn, Acta1, Tuba1a, Ltbp3, Lbp, Eno3, Paqr9, Tyrobp, Rpl35a, C1qb, Arpc2, Kdelr2, Creg1, Gm10268, Rpl39l, Calr, Tuba1b, Rps6-ps4, Tnni2, Myl1, Postn, Emc3, Oxtr, Nedd9,
Lgmn, Rpl17-ps9, Rpl22l1, Hmgn1, Slc39a1, Actg1, Rpl18a, Aplnr, Tax1bp3, Spp1, F13a1, Cd74, Fasn, Clec4d, Clec2d, Rpl3, Serpine1, Nnmt, Oaz1, Oxct1, Cnn2, Tcap, Rpl23a, Bgn, Ear2,
Laptm4b, S100a8, H2-Eb1, Reep3, Prdx1, Rpl31-ps12, H2ac23, LOC100504949, Qdpr, Saa3, Fstl1, Taf9-ps, Lamp1, Rpl10, Rpl34, GM19558, Lum, Alcam, Bscl2, Rps28, Tnxb, Atp6ap2, Timp2, Neat1, Eef1a1,
Ftl2-ps, Clec3b, Myh4, Eef1a2, Mmp3, Rpsa, Mylpf, Itgb2, Dazap2, Lyz1, C1qa, Igf1, Ifi211, Col1a2, C4b, LOC100503721, Rps21, Rplp1, Mt1, Grn, Tgm2, Lipa, Lamtor1, Prps1, Ntan1,
Egr1, Gm13430, S100a6, Fap, Gm6402, Myl6, Rpl27a, Nrep, Bud31, Ecm1, Lpl, Rpl35, Rpl14, Insig1, Col5a2, Rbm28, Mpeg1, LOC100048552, Fn1, Tpi1, Rps8, GM3601, Col3a1, Col4a2, S100a16,
Col15a1, Ctss, Pi16, C3, Gpnmb, Comt, Clec7a, Actb, Lyz2, Rpl36al, Col6a2, Pdgfrb, Msrb1, Sh3bgrl3, Mxra8, Rpl38, Pcolce, P4hb, Ptgr1, Ly86, Rps2, Cstb, Col4a1, Rpl31-ps17, Atp6v0c,
Ckm, Wfdc21, Marcks, Morf4l2, Pebp1, Gns, Snx17, Mcl1, Mrc1, Cfl1, Cdipt, Gnai2, H2-Ea, H3f3b, Serpinh1, Fos, Ctsh, Mybpc2, Selenop, Rpn1, Tph2, Ccl8, Ackr3, Ifitm3, Eif3f,
Clic4, Tnnt3, Pmepa1, Alox5ap, Lilrb4a, Cma1, Apoe, Slfn2, Col1a1, Cndp2, Ubc, Pf4, Anxa5, Slc16a12, Mndal, Hp, Tma7, Srrm2, Akr1a1, Csf1r, Lgals1, Vdac2, Ppp2r1a, Rgs5, Ccnl1,
Rps23, Pabpn1, Mmp2, Ppp1cc, Hmgcs1, Tmsb4x, Pvalb, Pdcd4, Mmp12, H2-Ab1, Dnaaf4, Ubd, Rps15a, Larp4b, Ndufa13, Prxl2b, Col6a3, Park7, Rps4x, Rpl8, Ctsk, Srgn, Rnf125, Eef1b2, Serpinb6a,
Itm2c, Rpl7, Atp2a1, Dcn, Serping1, Lpgat1, Rpl37a, Rpl28, Crip1, Lamtor3, Ndufa2, Shisa5, Ctsd, Hexa, Mt2, Lrg1, Cd1d1, Mcpt2, Col6a1, Itm2b, Ly6a, Fbn1, Psap, Snrpe, Gja1,
Casq1, Retnla

Down-regulated or lower (323):
5430421B17, A130040M12Rik, A530053G22Rik, Acaa2, Acad11, Acadl, Acadm, Acat1, Aco2, Acsl1, Acyp2, Adam9, Adh1, Adig, Adipoq, Agpat2, Ak3, Alas2, Alb, Aldh1a1, Aldh6a1, Amotl2, Amy1, Anxa1, Anxa6,
Aoc3, Ap3s1, Aplp2, Apol6, Por, Arl4a, Arrdc3, Arxes1, Arxes2, Atf5, Atp5f1b, Atp5f1c, Atp5pb, Atp5po, Atp6v0e, Atraid, BB144871, BC034902, Bccip, Bex1, Blvra, Bsg, Ca3, Capn2, Capns1,
Cav2, Cavin2, Cavin3, Ccdc80, Ccl21a, Cct6a, Cd164, Cd59a, Cdo1, Cdr2, Cebpa, Ces1d, Cfd, Chchd2, Chp1, Chpt1, Chst1, Cidec, Clybl, Cmbl, Cop1, Cope, Copz2, Cox4i1, Cox5b,
Cox6a1, Cox7a2, Cryab, Csde1, Cyb5a, Cyb5r3, Cyc1, Cyp2e1, Cyp4b1, Cyp4v3, Dctn2, Dctn3, Dgat2, Dync1i2, Dynlrb1, Dynlt1a, E430024C06RIK, Ech1, Echs1, Eepd1, Ehd3, Eif4a1, Emc2, Eno1b, Enpp2,
Ephx2, Etfa, Fabp5, Fads3, Fam124a, Fbxl4, Fbxl5, Fgf13, Fgfrl1, Fh1, Fkbp5, Fth1, G0s2, G6pdx, Gabarap, Gabarapl1, Ghitm, Ginm1, Gltp, Glul, Cycs, Gm10221, Gm12508, Gm13363, Gm14288,
Gm4076, Gm6788, Gm8894, Gnai1, Gorasp2, Gpd1, Gstm1, Gstz1, H2-L, H3f3a, H6pd, Hacd2, Hadh, Hadha, Higd1c, Hipk3, Hmgcs2, Hpgd, Hprt1, Hsd11b1, Hsd17b4, Idh3a, Ifi27, Ifi27l2a, Ifngr1,
Ifrd1, Igfbp4, Ighg, Ighg1, Ighm, Igkv6-23, Igkv6-25, Igkv8-30, Inmt, Isca2, Iscu, Ivns1abp, Jchain, Laptm4a, Lep, Lipe, LOC100505173, Lonp1, Lrrc58, Lrrc59, Map1lc3a, Mcam, Mdh1, Mdh2, Mgll,
Mgst1, Mgst3, Mknk2, Mlf2, Mmd, Mpc1, Myo1c, Naca, Nap1l1, Nap1l5, Ndrg2, Ndufa1, Ndufa7, Ndufa9, Ndufb4, Ndufb9, Ndufs2, Ndufs3, Nedd4, Net1, Nfe2l1, Nnat, Npr3, Oat, Oaz1-ps,
Ormdl3, Osbpl11, Palmd, Pck1, Pde3b, Pdk4, Pfn1, Phyh, Pigp, Pink1, Plagl1, Plbd1, Plin2, Plp2, Pmpcb, Pnpla2, Rbp4, Polr2k, Pparg, Ppia, Ppp1ca, Ppp1cb, Ppp2r5a, Prdx3, Prdx5,
Prdx6, Prelp, Prkar2b, Prrg3, Prxl2a, Psmb7, Psmc4, Psme1, Ptms, Ptp4a1, Ptpn11, Tns1, Pygb, RAB1, Rabac1, Ramac, Rbm7, Reep5, Retn, Rgcc, Rheb, Rhoa, Rhob, Rnf5, Rpl11,
Rpl14-ps1, Rpl24, Rpl26, Rpl39-ps1, Rpl4, Rpl41, Rpl7a, Rps7, Rras, S100a10, S100a11, S100a9, Sav1, Cd36, Scd1, Sdhb, Selenok, Sfr1, Sfrp5, Sh3bgrl, Sh3glb1, Sh3glb2, Sik2, Slc1a5, Slc25a1,
Slc25a10, Slc27a1, Slc3a2, Slc7a10, Slpi, Smarcc2, Sncg, Snrk, Snx2, Sod3, Sowahc, Sptan1, Sqstm1, Srp54a, Sucnr1, Sult1a1, Sumo2, Syap1, Me1, Tecr, Thbs1, Thbs2, Thrsp, Timm17a, Timm23,
Timp4, Tinagl1, Tmbim1, Tmem120b, Tmem126a, Tmem182, Tmem38b, Tmem45b, Trappc3, Trappc6b, Tsc22d3, Tspan12, Tspan3, Tspo, Txnip, Ubb-ps, Ucp1, Uqcrc1, Uqcrfs1, Vim, Wwp1, Ywhae, Ywhag
